Organism: Mus musculus
Source: Enrichr library SysMyo Muscle Gene Sets
Set type: genes differentially expressed in disease samples or models against controls
Resource: http://sys-myo.rhcloud.com/

Up-regulated or higher (232):
Chrnb1, Slamf7, Zc3hav1l, Anxa5, H2-Aa, Cybb, Myh8, Serpinb1a, Rrm2, Arhgdig, Pdpn, Morc4, Rassf5, Sh3pxd2b, Cdk1, Mmp2, Bub1, Pmaip1, Ntaq1, Wfdc17, Col5a1, Ncapg2, Maged1, Ccdc88a, Islr,
Agtr2, Adam8, Frrs1, Cers6, Hexb, Slfnlnc, Ctss, Tspo, Plekho1, Chrna1, Cpxm1, Nsg1, Olfml2b, Atp2a2, Adam12, Rassf7, Mpeg1, Cdkn1c, Sema4a, Laptm5, C1qb, Lgmn, Krt8, Tnni1, Tmeff1,
Gpnmb, Cd68, Osbpl3, Ccl22, Anpep, Cthrc1, Abracl, Tnnt2, Gamt, Gpx1, Itpripl2, Clec10a, Cep55, Glipr1, Arhgap30, Tyrobp, Trit1, Marcksl1, Cgref1, Pcbp1, Mmp13, Mybphl, Lpxn, Slc7a5, Cd276,
H2-Ab1, Galk1, Spp1, Vcan, Nid1, Fcgr2b, Gxylt2, Cxcl16, Ptpre, Dram1, Zfp579, Rasa2, Il7r, A930003A15Rik, Glb1, Ubash3b, Csf1r, Postn, Cstb, Rbm47, Sgo2a, Fap, Shisal1, Atp6v0e, Sox11,
2310043L19Rik, Ppp1r9a, Smim3, Myf5, Mmp3, Cilp, Dlk1, Ankrd10, Ttll12, Emb, Tent5a, Mgl2, Coxfa4l3, Trerf1, Efhd2, Reep5, Clec4n, Wdfy4, Akr1b8, Klrd1, Igf2, Col14a1, Prc1, Clcn5, Myh3,
Cks1b, Aldh1a2, Clec7a, Tep1, Cyfip2, Ctsk, Maged2, Selplg, Zdbf2, Map1lc3a, Krt18, Ptprc, Stx11, Col8a1, Ly86, Myo5a, Igfbp4, Ndrg4, Klra8, Col6a3, Slc38a1, Apoe, Ccdc141, Myl4, Itgax,
Sgpl1, Dap, Gabrd, Grn, Ccl8, Ncapg, Fstl1, Arhgap11a, Pf4, Arpp21, Cd44, Thbs3, Mymx, Fez1, Fcgr3, Gpc4, Mymk, Eid1, Sh3bgrl3, Ccna2, Ckap4, Fn1, Rgs16, Rhod, Pld3,
Cd300lb, Vat1, Pcbd1, Fbln7, Fat1, Atp1b3, Dclk1, S100a4, Mmp14, Loxl2, E2f2, Lum, Yeats4, Fhit, Ptgfrn, Arl4c, Gzma, Smarcd2, Peg3, Inpp5d, Ezr, Ms4a7, Col5a2, Timp1, Uchl1,
H2-Eb1, Lyz2, Dact1, Ccl5, Sln, Capns1, Me2, Cd74, S100a6, Col3a1, Vash2, Iqgap2, Cdkl3, Mrc1, Nras, Gpsm2, C1qtnf3, Mest, Coq8b, Adamts2, Emilin2, Ttc9, Birc5, H2-DMb1, Tmem35a,
Lgals1, Top2a, Soat1, Mfap2, Iqgap1, Stk17b, Megf10

Gene set: MGS1363 Murine male age12wk tib anterior day7 post cardiotoxin injection v day0 GSE45577
Study: GSE45577
